Organism: Homo sapiens
Source: Enrichr library LINCS L1000 Chem Pert
Set type: genes differentially expressed after treatment with a drug or compound
Resource: https://clue.io/

Up-regulated or higher (37):
ADH5 ADRB2 AGK APBA1 APOE ARFRP1 ASRGL1 ATXN2L BIRC2 C1orf35 C5 CMPK1 COPS8 CPN2 CPNE3 DENR FLJ42627 GDI2 GRN GYG2 HMBS IFNGR1 IFT122 IL13RA1 ITGB4
KLHL22 KRT10 LAX1 NPM1 PODNL1 PPP1R17 PTK2B RARB SLC2A6 SLC5A6 STAMBP TLCD3A

Down-regulated or lower (37):
- DIMT1 (DIM1 rRNA methyltransferase and ribosome maturation factor)
- IDH3A (isocitrate dehydrogenase (NAD(+)) 3 catalytic subunit alpha)
- PAGR1 (PAXIP1 associated glutamate rich protein 1)
- ANAPC5 (anaphase promoting complex subunit 5)
- PTPRC (protein tyrosine phosphatase receptor type C)
- CCNC (cyclin C)
- TMEM230 (transmembrane protein 230)
- KIAA0485
- APMAP (adipocyte plasma membrane associated protein)
- ENPP1 (ectonucleotide pyrophosphatase/phosphodiesterase 1)
- CSNK1A1 (casein kinase 1 alpha 1)
- KCNA6 (potassium voltage-gated channel subfamily A member 6)
- DOCK6 (dedicator of cytokinesis 6)
- NPRL3 (NPR3 like, GATOR1 complex subunit)
- MARF1 (meiosis regulator and mRNA stability factor 1)
- TCF3 (transcription factor 3)
- PLIN3 (perilipin 3)
- APEH (acylaminoacyl-peptide hydrolase)
- RBCK1 (RANBP2-type and C3HC4-type zinc finger containing 1)
- AGL (amylo-alpha-1,6-glucosidase and 4-alpha-glucanotransferase)
- ASMTL (acetylserotonin O-methyltransferase like)
- ADCK2 (aarF domain containing kinase 2)
- HTR1D (5-hydroxytryptamine receptor 1D)
- RALBP1 (ralA binding protein 1)
- P2RY2 (purinergic receptor P2Y2)
- P2RY14 (purinergic receptor P2Y14)
- CHML (CHM like Rab escort protein)
- PLPP1 (phospholipid phosphatase 1)
- HLA-DRA (major histocompatibility complex, class II, DR alpha)
- ATG3 (autophagy related 3)
- CDC14B (cell division cycle 14B)
- EIF2B3 (eukaryotic translation initiation factor 2B subunit gamma)
- EPHA3 (EPH receptor A3)
- EPS8L1 (EPS8 signaling adaptor L1)
- STUM (stum, mechanosensory transduction mediator homolog)
- SPAG7 (sperm associated antigen 7)
- ASAH1 (N-acylsphingosine amidohydrolase 1)

Gene set: CPC017 HEPG2 6H-ag 494-10.0
